# CPC015 ASC 24H-fluvastatin-10.0

Organism: Homo sapiens
Source: Enrichr library LINCS L1000 Chem Pert
Set type: genes differentially expressed after treatment with a drug or compound
Resource: https://clue.io/

Up-regulated or higher (27):
- C2orf72 (chromosome 2 open reading frame 72)
- P2RY13 (purinergic receptor P2Y13)
- MELK (maternal embryonic leucine zipper kinase)
- ALDOA (aldolase, fructose-bisphosphate A)
- IGF1R (insulin like growth factor 1 receptor)
- HOMER2 (homer scaffold protein 2)
- ANGPT2 (angiopoietin 2)
- CREB1 (cAMP responsive element binding protein 1)
- BIN3-IT1 (BIN3 intronic transcript 1)
- ITGA2 (integrin subunit alpha 2)
- ABI2 (abl interactor 2)
- DTNA (dystrobrevin alpha)
- KCNQ1DN (KCNQ1 downstream neighbor)
- HEMK1 (HemK methyltransferase 1, mitochondrial release factors N(5)-glutamine)
- SRCAP (Snf2 related CREBBP activator protein)
- HUS1 (HUS1 checkpoint clamp component)
- CLEC1B (C-type lectin domain family 1 member B)
- NOX1 (NADPH oxidase 1)
- ATP6V0A1 (ATPase H+ transporting V0 subunit a1)
- SPDEF (SAM pointed domain containing ETS transcription factor)
- ALDH9A1 (aldehyde dehydrogenase 9 family member A1)
- MOG (myelin oligodendrocyte glycoprotein)
- ARSD (arylsulfatase D)
- XK (X-linked Kx blood group antigen, Kell and VPS13A binding protein)
- ALDH7A1 (aldehyde dehydrogenase 7 family member A1)
- CD80 (CD80 molecule)
- HAVCR1 (hepatitis A virus cellular receptor 1)

Down-regulated or lower (52):
ABCA5, ABCA6, ACTR5, ADCK2, AKT1, AP3S2, APOC4, ARHGAP25, ARL4C, ASF1A, ASGR2, ATG9A, ATP5MJ, ATP6V1E1, ATP8B4, AVEN, BAD, BAZ2A, BCLAF1, BMP8A, CD7, CDC25A, CDKN2D, CHD7, CHRNA4,
CNOT4, COA1, CPNE6, DAXX, ESRRA, ITGA5, LAMP5, MYL9, NR0B1, NR0B2, OPLAH, PIGB, PLSCR2, PLXNA1, PODXL, POP4, RFPL2, RFX1, RPA1, SH3BP5, SLC29A1, SLC30A10, SLC5A6, SPINK2, SPPL2B,
SRC, TIMM17B
